Organism: Homo sapiens
Source: Harmonizome dataset CMAP Signatures of Differentially Expressed Genes for Small Molecules
Set type: small molecule perturbation
Association: gene-small molecule associations by differential expression of gene following small molecule perturbation
Measurement: gene expression by microarray

Increased expression (99):
- ADAM22 (ADAM metallopeptidase domain 22)
- ADAM8 (ADAM metallopeptidase domain 8)
- AKAP6 (A-kinase anchoring protein 6)
- AKAP8L (A-kinase anchoring protein 8 like)
- ANGPTL2 (angiopoietin like 2)
- ANKRD2 (ankyrin repeat domain 2)
- APAF1 (apoptotic peptidase activating factor 1)
- ATP11A (ATPase phospholipid transporting 11A)
- BCL2L10 (BCL2 like 10)
- BRF1 (BRF1 general transcription factor IIIB subunit)
- BTF3P11 (basic transcription factor 3 pseudogene 11)
- C1QTNF1 (C1q and TNF related 1)
- C22orf46P (chromosome 22 open reading frame 46, pseudogene)
- CACNA1I (calcium voltage-gated channel subunit alpha1 I)
- CAMK2B (calcium/calmodulin dependent protein kinase II beta)
- CAV3 (caveolin 3)
- CCRL2 (C-C motif chemokine receptor like 2)
- CD47 (CD47 molecule)
- CD5 (CD5 molecule)
- CD6 (CD6 molecule)
- CDHR2 (cadherin related family member 2)
- CROCCP3 (CROCC pseudogene 3)
- CYP4F12 (cytochrome P450 family 4 subfamily F member 12)
- CYP4F2 (cytochrome P450 family 4 subfamily F member 2)
- DAPK2 (death associated protein kinase 2)
- DCBLD2 (discoidin, CUB and LCCL domain containing 2)
- DCN (decorin)
- DHRS7 (dehydrogenase/reductase 7)
- EFHC2 (EF-hand domain containing 2)
- ELL (elongation factor for RNA polymerase II)
- ENO3 (enolase 3)
- EPYC (epiphycan)
- F13A1 (coagulation factor XIII A chain)
- FBLN1 (fibulin 1)
- FLRT2 (fibronectin leucine rich transmembrane protein 2)
- FRMD1 (FERM domain containing 1)
- FRMD4A (FERM domain containing 4A)
- FXYD5 (FXYD domain containing ion transport regulator 5)
- GAD1 (glutamate decarboxylase 1)
- GPR20 (G protein-coupled receptor 20)
- GRM8 (glutamate metabotropic receptor 8)
- H6PD (hexose-6-phosphate dehydrogenase/glucose 1-dehydrogenase)
- HCG4 (HLA complex group 4)
- HNF1A (HNF1 homeobox A)
- IFI44 (interferon induced protein 44)
- IGHG1 (immunoglobulin heavy constant gamma 1 (G1m marker))
- INHBA (inhibin subunit beta A)
- IRF4 (interferon regulatory factor 4)
- ITGB3 (integrin subunit beta 3)
- KCND3 (potassium voltage-gated channel subfamily D member 3)
- KLK13 (kallikrein related peptidase 13)
- KREMEN2 (kringle containing transmembrane protein 2)
- LDLR (low density lipoprotein receptor)
- LRRN3 (leucine rich repeat neuronal 3)
- MBD2 (methyl-CpG binding domain protein 2)
- MBNL2 (muscleblind like splicing regulator 2)
- MEF2C (myocyte enhancer factor 2C)
- MFAP5 (microfibril associated protein 5)
- MIER2 (MIER family member 2)
- MS4A1 (membrane spanning 4-domains A1)
- MST1 (macrophage stimulating 1)
- MYO9B (myosin IXB)
- MYOZ3 (myozenin 3)
- NCLN (nicalin)
- NKX2-5 (NK2 homeobox 5)
- NOX5 (NADPH oxidase 5)
- NPR2 (natriuretic peptide receptor 2)
- NTF3 (neurotrophin 3)
- NTNG1 (netrin G1)
- NUP88 (nucleoporin 88)
- OCA2 (OCA2 melanosomal transmembrane protein)
- OR10H1 (olfactory receptor family 10 subfamily H member 1)
- OVGP1 (oviductal glycoprotein 1)
- PCDHB12 (protocadherin beta 12)
- PCDHGA3 (protocadherin gamma subfamily A, 3)
- PLLP (plasmolipin)
- PLXNA2 (plexin A2)
- PRDX2 (peroxiredoxin 2)
- PYY (peptide YY)
- RNASE1 (ribonuclease A family member 1, pancreatic)
- RPS4Y1 (ribosomal protein S4 Y-linked 1)
- SCAND2P (SCAN domain containing 2 pseudogene)
- SH3BP2 (SH3 domain binding protein 2)
- SIGLEC7 (sialic acid binding Ig like lectin 7)
- SIGLEC8 (sialic acid binding Ig like lectin 8)
- SIRT5 (sirtuin 5)
- SLC35D1 (solute carrier family 35 member D1)
- SLC45A2 (solute carrier family 45 member 2)
- SNHG14 (small nucleolar RNA host gene 14)
- STEAP4 (STEAP4 metalloreductase)
- TAF7L (TATA-box binding protein associated factor 7 like)
- TAGLN3 (transgelin 3)
- TM4SF1 (transmembrane 4 L six family member 1)
- TMCC2 (transmembrane and coiled-coil domain family 2)
- TNK2 (tyrosine kinase non receptor 2)
- TSPAN32 (tetraspanin 32)
- USH1C (USH1 protein network component harmonin)
- USP2 (ubiquitin specific peptidase 2)
- WIPI2 (WD repeat domain, phosphoinositide interacting 2)

Decreased expression (98):
- ABI3BP (ABI family member 3 binding protein)
- ACADS (acyl-CoA dehydrogenase short chain)
- AP1S1 (adaptor related protein complex 1 subunit sigma 1)
- CAMK4 (calcium/calmodulin dependent protein kinase IV)
- CCNO (cyclin O)
- CDKN2D (cyclin dependent kinase inhibitor 2D)
- CGA (glycoprotein hormones, alpha polypeptide)
- CLSPN (claspin)
- CNKSR1 (connector enhancer of kinase suppressor of Ras 1)
- COPZ2 (coat protein complex I subunit zeta 2)
- CRIP1 (cysteine rich protein 1)
- CYP4F11 (cytochrome P450 family 4 subfamily F member 11)
- DCAF4 (DDB1 and CUL4 associated factor 4)
- DEAF1 (DEAF1 transcription factor)
- DGAT1 (diacylglycerol O-acyltransferase 1)
- DGCR11 (DiGeorge syndrome critical region gene 11)
- DHX35 (DEAH-box helicase 35)
- DNAI4 (dynein axonemal intermediate chain 4)
- DNAJA4 (DnaJ heat shock protein family (Hsp40) member A4)
- DRC9 (dynein regulatory complex subunit 9)
- DYSF (dysferlin)
- EHMT1 (euchromatic histone lysine methyltransferase 1)
- ELOVL4 (ELOVL fatty acid elongase 4)
- ERN2 (endoplasmic reticulum to nucleus signaling 2)
- F2R (coagulation factor II thrombin receptor)
- FAM86C1P (family with sequence similarity 86 member C1, pseudogene)
- FGL1 (fibrinogen like 1)
- GADD45G (growth arrest and DNA damage inducible gamma)
- GLB1L (galactosidase beta 1 like)
- GNAZ (G protein subunit alpha z)
- GNG7 (G protein subunit gamma 7)
- GPR143 (G protein-coupled receptor 143)
- GPR21 (G protein-coupled receptor 21)
- GPRIN2 (G protein regulated inducer of neurite outgrowth 2)
- GPX2 (glutathione peroxidase 2)
- H2AC14 (H2A clustered histone 14)
- H3C2 (H3 clustered histone 2)
- HMOX1 (heme oxygenase 1)
- HOXC5 (homeobox C5)
- IFT54 (intraflagellar transport 54)
- IL1RAPL2 (interleukin 1 receptor accessory protein like 2)
- INKA2 (inka box actin regulator 2)
- IRAK4 (interleukin 1 receptor associated kinase 4)
- KCNK12 (potassium two pore domain channel subfamily K member 12)
- KCNK5 (potassium two pore domain channel subfamily K member 5)
- KCTD17 (potassium channel tetramerization domain containing 17)
- KCTD7 (potassium channel tetramerization domain containing 7)
- LCP1 (lymphocyte cytosolic protein 1)
- LHX6 (LIM homeobox 6)
- LOC100287590
- LRRC37A3 (leucine rich repeat containing 37 member A3)
- LSM14B (LSM family member 14B)
- LYRM9 (LYR motif containing 9)
- MAP3K8 (mitogen-activated protein kinase kinase kinase 8)
- MAPK10 (mitogen-activated protein kinase 10)
- MAST3 (microtubule associated serine/threonine kinase 3)
- MBTD1 (mbt domain containing 1)
- MEFV (MEFV innate immunity regulator, pyrin)
- MRM1 (mitochondrial rRNA methyltransferase 1)
- MUM1
- MYO1F (myosin IF)
- NKX3-2 (NK3 homeobox 2)
- NME5 (NME/NM23 family member 5)
- NOD1 (nucleotide binding oligomerization domain containing 1)
- NOS1AP (nitric oxide synthase 1 adaptor protein)
- OGFRL1 (opioid growth factor receptor like 1)
- OSGIN1 (oxidative stress induced growth inhibitor 1)
- PADI1 (peptidyl arginine deiminase 1)
- PARP16 (poly(ADP-ribose) polymerase family member 16)
- PCDHA6 (protocadherin alpha 6)
- PDE12 (phosphodiesterase 12)
- PDIA3 (protein disulfide isomerase family A member 3)
- PDPR (pyruvate dehydrogenase phosphatase regulatory subunit)
- PEX26 (peroxisomal biogenesis factor 26)
- PIM2 (Pim-2 proto-oncogene, serine/threonine kinase)
- R3HCC1L (R3H domain and coiled-coil containing 1 like)
- RASSF8 (Ras association domain family member 8)
- RHBG (Rh family B glycoprotein)
- SCML2 (Scm polycomb group protein like 2)
- SCN1B (sodium voltage-gated channel beta subunit 1)
- SMPDL3B (sphingomyelin phosphodiesterase acid like 3B)
- SP140L (SP140 like nuclear body protein)
- SPRY1 (sprouty RTK signaling antagonist 1)
- SPRY2 (sprouty RTK signaling antagonist 2)
- STIM1 (stromal interaction molecule 1)
- STK25 (serine/threonine kinase 25)
- TAF4B (TATA-box binding protein associated factor 4b)
- TBC1D2 (TBC1 domain family member 2)
- TET3 (tet methylcytosine dioxygenase 3)
- TICAM1 (TIR domain containing adaptor molecule 1)
- TMEM183A (transmembrane protein 183A)
- TMEM254 (transmembrane protein 254)
- TMPRSS4 (transmembrane serine protease 4)
- TNKS2 (tankyrase 2)
- TOP6BL (TOP6B like initiator of meiotic double strand breaks)
- ZNF446 (zinc finger protein 446)
- ZNF701 (zinc finger protein 701)
- ZNF816 (zinc finger protein 816)

Set: dimethadione-3367
